CPC012 MCF7 6H-ossk 647368-10.0
Homo sapiens, Enrichr library LINCS L1000 Chem Pert

Set type: genes differentially expressed after treatment with a drug or compound
Resource: https://clue.io/

Up-regulated or higher (40):
- AASS (aminoadipate-semialdehyde synthase)
- ADCY2 (adenylate cyclase 2)
- ADH5 (alcohol dehydrogenase 5 (class III), chi polypeptide)
- ALDOB (aldolase, fructose-bisphosphate B)
- ANKRD12 (ankyrin repeat domain 12)
- APEH (acylaminoacyl-peptide hydrolase)
- APOA1 (apolipoprotein A1)
- ARHGEF16 (Rho guanine nucleotide exchange factor 16)
- ARL2BP (ARF like GTPase 2 binding protein)
- B9D2 (B9 domain containing 2)
- BSPRY (B-box and SPRY domain containing)
- CAPRIN1 (cell cycle associated protein 1)
- CCR3 (C-C motif chemokine receptor 3)
- CD40 (CD40 molecule)
- CD81 (CD81 molecule)
- CEP104 (centrosomal protein 104)
- CFH (complement factor H)
- CLN3 (CLN3 lysosomal/endosomal transmembrane protein, battenin)
- CUL9 (cullin 9)
- CXXC1 (CXXC finger protein 1)
- DICER1 (dicer 1, ribonuclease III)
- DNAJC9 (DnaJ heat shock protein family (Hsp40) member C9)
- DNTTIP2 (deoxynucleotidyltransferase terminal interacting protein 2)
- EIF4B (eukaryotic translation initiation factor 4B)
- ELF5 (E74 like ETS transcription factor 5)
- EP300 (EP300 lysine acetyltransferase)
- EPS15 (epidermal growth factor receptor pathway substrate 15)
- ESR1 (estrogen receptor 1)
- IFI44L (interferon induced protein 44 like)
- IGFBP1 (insulin like growth factor binding protein 1)
- IGHM (immunoglobulin heavy constant mu)
- INVS (inversin)
- ITGB5 (integrin subunit beta 5)
- NREP (neuronal regeneration related protein)
- PTK2B (protein tyrosine kinase 2 beta)
- PTPN21 (protein tyrosine phosphatase non-receptor type 21)
- RNF34 (ring finger protein 34)
- TCF12 (transcription factor 12)
- ZC3H7B (zinc finger CCCH-type containing 7B)
- ZNF586 (zinc finger protein 586)

Down-regulated or lower (7):
- ASB4 (ankyrin repeat and SOCS box containing 4)
- ATP6V0E1 (ATPase H+ transporting V0 subunit e1)
- BTC (betacellulin)
- ESS2 (ess-2 spliceosome associated protein)
- NHLRC2 (NHL repeat containing 2)
- NOP14-AS1 (NOP14 antisense RNA 1)
- TPM1 (tropomyosin 1)
